Organism: Homo sapiens
Source: Harmonizome dataset LINCS L1000 CMAP Chemical Perturbation Consensus Signatures
Set type: small molecule perturbation
Association: gene-small molecule associations by differential expression of gene following small molecule perturbation
Measurement: gene expression by L1000 assay

Increased expression (18):
KDM5A POLR1C XIC ADRA1D SSUH2 PCDHGA10 KDM5C GSTZ1 KRT35 EIF3H ACTMAP RBM12B OR7A10 CLEC1B CHIT1 NFAT5 GMFG ZNF185

Decreased expression (18):
- RPS4Y1 (ribosomal protein S4 Y-linked 1)
- PLCB3 (phospholipase C beta 3)
- FN3KRP (fructosamine 3 kinase related protein)
- RPS5 (ribosomal protein S5)
- STAT5B (signal transducer and activator of transcription 5B)
- GNAI1 (G protein subunit alpha i1)
- HSD17B4 (hydroxysteroid 17-beta dehydrogenase 4)
- MINDY1 (MINDY lysine 48 deubiquitinase 1)
- RASSF1 (Ras association domain family member 1)
- THAP11 (THAP domain containing 11)
- ZFY (zinc finger protein Y-linked)
- DIXDC1 (DIX domain containing 1)
- GADD45A (growth arrest and DNA damage inducible alpha)
- EIF1AY (eukaryotic translation initiation factor 1A Y-linked)
- CNDP2 (carnosine dipeptidase 2)
- HHIPL2 (HHIP like 2)
- GNAL (G protein subunit alpha L)
- PLPP1 (phospholipid phosphatase 1)

Gene list: BRD-K77877235
